# High-Resolution Genomic Links Etiology GSE103729 3

Organism: Homo sapiens
Source: Enrichr library RNAseq Automatic GEO Signatures Human
Set type: genes differentially expressed between conditions of a GEO RNA-seq study

Up-regulated or higher (250):
RNF103-CHMP3, FAT2, GON7, CCL15, C8orf44-SGK3, TMEM265, CHCHD7, XRCC4, SLC10A5, RP11-309L24.4, HNRNPCP1, BTBD9, PLCXD3, CH17-64J14.4, HLA-DMA, COPS4, ABCA6, DNAH5, RFTN1, RP11-38O23.4, PCDH9, HCAR2, NEDD4L, TMEM179B, TNFSF13B,
BNIPL, ZNF418, C7, LINC01347, RGPD6, HCLS1, DORIP1, TGIF2-RAB5IF, SP9, STARD8, RNFT1, ZNF177, PCDHGA5, BMS1P16, UPF2, CYP3A5, DCK, PON3, CXCL2, PRPS1P2, FGF23, CXCL14, RAET1K, UBLCP1, GDPGP1,
HSPA12A, PEDS1-UBE2V1, DCAF4L1, CEP164P1, MEFV, CTB-134H23.2, RP11-176H8.1, OSGIN2, SPATA6, TLR7, CA5B, H2BC17, PTCHD1, HLA-DQA1, SIM2, CRB1, PRKACB, RP11-314A20.1, TSLIG1, AC002985.3, ITIH1, ZNF34, ZNF577, CNNM2, RNF152,
PPT2-EGFL8, BUB1B-PAK6, LRRIQ3, POC1B-GALNT4, SHC4, WI2-1896O14.1, CYP46A1, PIERCE1, BET1, PNPLA8, RP11-849F2.7, LHFPL5, HSD17B7P2, R3HCC1L, STEAP4, RNF217, TMEM237, KCNH7, NBPF26, GATA3, ZNF600, FBXO33, RP11-434D12.1, PSG2, PRRG3,
RP4-635E18.9, ALPL, EEF1A1P17, CCDC144A, RP11-475E11.9, MYLK3, ETFDH, ZNF585B, RP11-38C17.1, RP11-20I23.1, DUOX2, ZPR1, PLCL2, C1R, NKRF, RNF168, RP11-101E3.5, FOXD4L1, POTEI, SEMA3C, ZNF26, KCNJ2, VENTXP5, RP11-77K12.1, COL6A3,
RP11-153M7.3, OVCA2, OVOS2P, NBPF25P, NEUROD2, LEP, ODCP, DPPA4, ANKRD7, TRIM36, UGT3A1, IL1R2, CBX3P2, TMEM212, SNX18P3, PARD6B, HPGD, CTD-2369P2.12, BLOC1S5-TXNDC5, BEND2, BTBD7P1, NDUFV3, MORF4L1P1, RP11-310N16.1, OGFOD2,
SLC7A8, FAM149A, ZNF883, TEX35, RPLP1P6, AC104131.1, TIMP1, RAB12, TRIM22, JMY, AC138969.4, CCT6B, RP11-2I17.1, TMEM52B, RPL4P2, VCF2, ESR2, NCALD, LRAT, CTAGE8, STARD5, CATSPERE, LINC00933, ZKSCAN4, NPM1P39,
RPSAP48, ATAD3C, CENATAC, HSD3BP5, CD47, SUN3, ZNF461, RPS6KA6, RP11-34P13.15, ZNF397, ADAMTS20, H2AC18, MSX1, CHURC1-FNTB, H2BC13, CYFIP2, CYP3A7, MAP3K8, RP11-299H22.3, SFT2D2, UBE2W, DUT, SMIM31, ZNG1F, CACNB4,
CDH26, AXL, KPNA5, SLC22A7, PCDHB4, TAFA4, RIPOR2, KIAA0040, ADAM32, ACTL10, AC007040.11, RP11-804M7.1, ANKRD49, CDRT4, ABHD17C, ZNF302, SLC17A2, C7orf25, ZNF140, RP11-47I22.4, LRRC69, ATP6V1C2, TBC1D3I, ARPC4-TTLL3, TENM1,
KCNJ3, PLEKHF2, IGFBP2, AGAP12P, HNRNPCP7, AGAP7P, RNF222, LRRC28, S1PR2, EFNA5, ERCC4, PAQR8, LLFOS-48D6.2, CD34, RP11-293I14.2, RP11-599B13.6, NEDD9, EGFEM1P, VNN1, TAF9B, RP11-217O12.1, SLC7A14, TLE1P1, HEPACAM, AC027682.1

Down-regulated or lower (250):
HNRNPA1P8, BAHD1, AC007326.1, SACK1H, AC024937.6, SLC34A3, BFSP1, ADRA1A, SNORC, RP11-287D1.3, AC002429.5, IMMP1L, AC068533.7, TAB1, SIGLEC10, CANT1, MRM1, EBAG9, GEMIN7, PRKRIP1, CD163, CDH15, ESPNL, AC006538.4, ALG1L13P,
DDX11L2, AL135787.1, RP1L1, RP11-756P10.3, ATG7, TCAF1P1, BHLHA15, AC090094.1, HCN1, SLC33A2, ZNF709, SCML4, CTD-2583A14.10, FAM186B, NXPH2, TBC1D3K, AC074141.1, RP11-762H8.2, ZBTB7B, DUSP18, UROC1, PCDHGB8P, TAPBPL, CMB9-22P13.1, CLCN2,
DAMA-236L13.20, MDH1B, AC023283.1, RPS18P9, NEURL2, CTB-50E14.5, KIRREL3, TLNRD1, NME1-NME2, LLNLF-173C4.2, MEX3D, CMTM1, CYCSP6, CAMK1, RORB, TMT1B, DCDC2, PLPPR5, PCDHGB4, RP11-231C18.3, CIMAP2, CEMP1, ABCC10, CTC-281F24.5, HYAL3,
VCX, FRG1EP, TMX2-CTNND1, GNMT, TBC1D16, SENP3-EIF4A1, RP4-734P14.4, PPP1R37, CDIP1, TFF1, RPS3AP26, RP11-315D16.2, LMF1, PPARGC1B, TEAD2, TMEM200C, CFAP57, PSAT1P1, MROH8, ST20-MTHFS, RP11-424C20.2, RP11-80H5.5, CTC-360G5.8, RP11-463D19.2, DOCK8-AS1,
NEDD8-MDP1, LRRC45, RP11-162P23.2, NAT8B, SRP9P1, NR1H2, H3P6, ZIK1, TBC1D13, KRTCAP3, SAC3D1, AC093838.4, TBC1D26, CDC25B, RUMY1, NSFP1, ZNF229, PAK6, CTD-2207O23.12, H3C10, RPL36A-HNRNPH2, RAPGEF1, VAV2, LILRB3, CTC-278L1.1,
ZNF625, XXCOS-LUCA11.5, CD160, PTENP1, EMILIN2, PRDM1, RP11-136C24.3, CCL22, HESX1, RP11-400G3.5, TPRXL, RP11-111F16.2, RP5-1022E24.6, SACK1G, ZNHIT2, AP5B1, TEKT4P2, OR4A14P, RP11-736N17.11, EEF2K, SPDYE1, AC010547.9, MTCO1P12, RPS6P20, ZC3H12D,
RAB43, CTA-963H5.5, EIF2S3B, RP11-613M10.9, PPAN-P2RY11, NDNF, ZKSCAN8P1, NUS1P1, WBP1LP2, BORCS7-ASMT, CNIH3, BP-2189O9.2, SELL, RP11-274B21.4, RAD54L, RP11-598P20.5, NPIPB9, SLC67A1-AS, CTD-2132N18.3, XKR8, WDR37, CCDC13, RAD9B, PEX39, TG,
UPK3BP1, SEMA4C, NUPR2, PVRIG, URGCP-MRPS24, FJX1, S100A16, SHMT1, IMPG2, PTPN7, NPHP3-ACAD11, ARMC7, PDZRN3, ZNF497, APC2, BZW1P2, ZNF619, KMO, ANKRD20A5P, PACSIN3, B3GALT5, RAB40C, RP11-307N16.6, GATD3, RP11-10G12.1,
CABP4, ZBTB16, SFR1, ZNF592, SRGAP2D, RP11-2C24.9, ZCWPW1, SLC30A2, APEX2, MNMIP1, IDO2, RP11-958N24.2, RP11-651P23.4, PLAAT5, KLHL41, H4C3, RP11-1035H13.3, MLST8, SRF, AHCYP2, MTFP1, SLC22A25, PAGR1, RP11-175P13.3, AC009065.1,
ATCAY, ZNF214, XKRX, RP11-526D8.11, NOB1, SCIMP, SMCR8, CTC-575D19.1, METTL22, PLA2G4B, RP4-583P15.14, AC079250.1, PCDHGC3, DAQB-143M3.10, POLRMT, MCAT, DNAJC17, MEN1, SNX17, ABCC6P2, HOXD4, AMIGO3, FBXL14, ZNF484, DHFRP1

Study: GSE103729
